Set: SLF1
Species: Homo sapiens
Database: Harmonizome dataset LINCS L1000 CMAP CRISPR Knockout Consensus Signatures
Description: SMC5-SMC6 complex localization factor 1 (NCBI Entrez Gene Database, 84250)
Link: https://ncbi.nlm.nih.gov/gene/84250
Set type: gene perturbation
Association: gene-gene associations by differential expression of gene A following perturbation of gene B
Measurement: gene expression by L1000 assay

Increased expression (250):
CXCL9, PNN, PERP, NEAT1, PPL, XIC, SCD, DSP, CALD1, ITGA6, TIMP3, LSS, NBPF10, LGR4, GOLGA8A, UBR5, KRT14, HACD3, STK26, CITED2, DNMT1, CST6, DNAJA1, SLC39A6, NNT,
CDH11, NVL, SLC38A1, PCLAF, KRT7, GLUL, SRSF1, S100A2, NCK1, TACSTD2, NAV2, PPP4R3A, KRT19, NKTR, TGFBR2, SH3BP4, MMP11, MPZL2, MGAT4B, MET, COMP, TCERG1, MYO1B, RGCC, KRT16,
NPM3, PLXNA1, CEL, GPR87, KRT17, TYMS, PNISR, PLAU, CAV1, WASF1, PANK3, AGAP1, PLOD2, ATP6V1C1, SRSF10, EPS8L2, PILRB, CHKA, ASPH, BICD2, APOA2, CCNL2, CTSV, DLG1, MAP7,
AHNAK, CP, EIF4G1, OGT, GOLGA4, KTN1, TRAM1, LOXL1, TNS3, SYNE3, PALLD, LOX, USP34, EZR, CAV2, CA12, PKD1P1, PLXNB1, PAPSS1, FAM120A, PRNP, KIF23, DOCK9, KDM6A, HSPA4L,
TBC1D9, PTTG1IP, DDX3X, RAB1A, HACD2, ANKRD12, CST1, PEG10, TUT4, FUBP1, AKT1, AMDHD2, ATAD2, CCNG2, POLG2, NPIPA1, GRK2, KIF5B, PAXIP1, ABCD3, SQLE, RXRA, EXOC5, NXN, ERBB3,
RBM25, MAFB, EPCAM, KIDINS220, GET1, DKFZP586I1420, FGD6, PLS3, SKIC2, TOPORS, RAB25, MCM2, SERPINB5, ANKRD17, ZMIZ1, RIN2, CLDN1, PLAAT3, LRP5, DEGS1, AKAP9, MIR22HG, CKS2, SF3B1, FADS3,
MAMLD1, CNN3, IPO13, ATP1B1, SNAI2, LUC7L, RTN4, BCL2L2, SELENOP, FAM3C, LAMB1, NAA40, TMPRSS4, PPFIA1, NINJ2, MECOM, ACTN4, UBXN4, RHOD, SLBP, TASOR2, FAM168B, NPTN, RALB, TMEM126B,
CBX6, CCND1, CRABP2, KMT5B, ZC3HAV1, HP, CREBZF, APOA1, WSB1, CDA, PDE10A, ANPEP, RSRP1, ANKRD10, CYTH1, PTGER3, EML4, ECT2, HERC1, GNA11, CHD4, ALB, SENP6, ARGLU1, ARHGAP35,
ACIN1, COPB2, AKAP17A, CD164, SLC35D1, GATA2, PIK3R4, IRS1, NFE2L2, BCAR3, REXO2, CTSH, COL5A1, TFDP1, TMEM45A, PUM1, HNRNPR, GADD45A, OPN3, AMOTL2, RCHY1, TRMT11, TARDBP, CA2, TSPO,
PITX1, TTC3, WNK1, KPNB1, SNX13, TTR, PKP2, TMEM135, SAC3D1, SC5D, SDC2, CTNND1, CTSZ, GTF2A2, TAF9, TPP2, RIDA, PDPK1, SON, MAN1A2, PAWR, GSE1, MEST, SPINT2, NAA15

Decreased expression (248):
NIBAN1, CHEK2, DLK1, RPS4Y1, ATF3, MX1, SRPX, CASP10, SYNM, FABP7, HERC5, HBB, GPM6B, NTRK2, IFIT1, FAR2, OAS2, LGALS3BP, NES, ERAP2, IFI6, AKAP12, IFI35, CRABP1, AQP3,
MAL, GAPDH, ICAM2, MT1F, MYBPC1, FBLN5, LTF, OAS1, ISG20, TNIP1, EIF4EBP1, IFITM1, IFI27, CEACAM5, TCIM, PADI2, PRUNE2, PUF60, ABCA8, IKBKE, MAGEA3, VIM, LAGE3, MLF1, LGALS1,
IER2, TNFAIP3, UCHL1, SP110, AQP1, IFIT3, IFIT5, MT1X, IL7R, IFI44L, PRKCQ, PRAME, CXCL5, KDM5D, BIN1, SCRG1, OXTR, TEAD4, ISG15, EGR2, ARHGAP15, FEZ1, JAM3, GIMAP4, RNASE6,
EIF1AY, MT1HL1, IFI44, CXCL8, KCNJ16, GYPC, FAM171A1, ALDH1A2, PITX3, C1orf54, GIMAP6, CCL20, HERC6, TAC1, SRGN, NRN1, DES, CDH6, LGALS13, MX2, RCAN1, SELL, IL13RA2, OASL, CTSS,
TNFSF10, ACP5, LDB3, TSPAN8, ACTG2, RELB, DYRK4, PROM1, EGR3, GPM6A, SMARCD2, IL2RG, RETREG3, NRIP3, MDK, TRIM68, GABARAPL1, DUSP22, WIF1, HOMER1, DNTT, PSMB8, TRMT2B, FANCA, ATP5MC2,
TLE4, VWA5A, TGFBI, MOXD1, KLRB1, MYO1C, TUBA1A, MT1H, LRRN3, PELI2, ADAT1, MAGEA12, AGTR1, SELENOW, SNX11, LAMP3, UXT, TM9SF3, TUBB2A, DOK5, GPR65, GALC, ANXA1, LPAR6, OLFM4,
FCGBP, ASH2L, TRIM38, CPQ, GRWD1, PLSCR1, ALCAM, PCSK1, NID1, LINC00623, SPCS3, BUD23, SPARC, TADA2A, GLIPR1, A2M, CSGALNACT1, SLC26A3, DDX11, VWF, DDIT4, RTP4, COX15, LPAR1, CEMIP,
NDUFA9, SLC22A4, TMEM140, USP18, GPR183, CD93, IFIT2, AQP4, MYLK, PARP12, TYRP1, AGA, RRAGD, DRC9, GCA, CLDN10, TFDP2, MBD1, CD36, MSLN, ELF3, DAXX, ADRA2A, RPL36, FXYD5,
MT1E, GYG1, KCNJ2, SORBS1, FHL1, NEFH, IER3, PTHLH, LYVE1, CLIC5, LMCD1, PLEKHB1, TKTL1, LIF, RPP40, ADD3, CASQ2, ATP10B, RSAD2, HEY1, IL15, TCTN1, NKIRAS2, TRIM36, ITGA4,
SLN, TARP, ITGA8, QKI, PCSK1N, THYN1, MT1G, DDB2, PTPRN2, CSRP2, SOBP, PAMR1, PCLO, GUCY1A1, TPM2, CD96, TFPT, DNAJC12, DRG1, MT2A, COX4I1, CBR3, DACH1
